Organism: Homo sapiens
Source: Harmonizome dataset NIBR DRUG-seq U2OS MoA Box Gene Expression Profiles
Set type: drug perturbation
Association: gene-drug perturbation associations by differential expression of gene following drug perturbation
Measurement: gene expression by RNA-seq

Increased expression (2):
TIMM8B ST8SIA5

Gene list: BE-45-VH04_1uM
Dose=1uM, Ethyl 3-[(phenylmethyl)amino]-4-pyridinecarboxylate (Novartis, 67273817)
Link: https://pubchem.ncbi.nlm.nih.gov/compound/67273817
